# BRD-A89067742_HTS 10765_VCAP_24.0_h_10.0_um

Organism: Homo sapiens
Source: Harmonizome dataset LINCS L1000 CMAP Signatures of Differentially Expressed Genes for Small Molecules
Set type: small molecule perturbation
Association: gene-small molecule associations by differential expression of gene following small molecule perturbation
Measurement: gene expression by L1000 assay

Increased expression (81):
1060P11.3, ACKR3, AK2, ANGPTL2, ATP1B1, BIRC3, CAD, CCDC85B, CCL2, CD24, CDC25A, CDC42, CHERP, CXCL1, CXCL13, CXCL8, DDX17, DDX21, DDX39A, DNAJB1, DPT, ESR1, EZH2, F2RL1, GFUS,
GNL3L, GPM6B, GSTM3, GUSBP11, HNRNPD, HSPA6, ID1, ID3, IFI44, IGFBP3, IGHD, IGHM, IGKC, IGKV1-5, IGKV4-1, IGL, IGLJ3, IL1RN, IL32, KIF2C, KLF6, LIG1, LTF, MED13L, MEX3D,
MMP12, MMP7, MTHFD2, NBPF10, NFKBIA, NKG7, OLFML2A, PARP2, PAXBP1, PIK3R1, PILRB, PNN, PRPF4, RASIP1, RBM6, RBMS1, RBP1, RELB, RPL10, SCO2, SFRP4, SLC5A6, SOD2, SOX4, SST,
TAF1D, TCIM, TESC, TNFAIP2, TNPO1, VDR

Decreased expression (88):
SQLE, PLA2G2A, HMGCS1, HOXB13, TM7SF2, SNAP29, HS3ST3A1, DHCR24, RAP1GAP, BASP1, CREBL2, AQP3, FOXA1, FADS1, MAFF, SELENOP, ME1, CCNB2, SMS, UQCR10, TUBA1A, ABCB6, SERPINA3, MSMO1, NPY,
CDK19, PHLDA2, MRPL40, EID1, TCTA, SC5D, GALNT7, MS4A4A, MAGEA3, RDH11, AMIGO2, LDLR, ALDH1A3, IARS2, PCCB, GSTT1, PSIP1, CRYBG1, PIN1, PCCA, EIF1AY, ACTG2, ACSL3, DECR1, LRP10,
UCHL1, CSRP1, CFD, IGFBP2, BCL2L13, ORAI3, KLK3, ACP3, INSIG1, MYH11, RGS10, ALCAM, GLRX, PDLIM5, ABCC4, SPDEF, CDH1, COL1A2, FADS2, IGFBP1, SLC2A10, TMSB15A, PIGP, LEPROT, MAGEA12,
GDF15, KLK2, MAGEA6, COL11A1, FXYD3, LXN, TSPAN4, PCSK1N, MMUT, NEK7, KDM5D, FDFT1, CFH
